Organism: Homo sapiens
Source: Harmonizome dataset Carcinogenome Chemical Perturbation Carcinogenicity Signatures
Set type: small molecule perturbation
Association: gene-small molecule perturbation associations by differential expression of gene following small molecule perturbation
Measurement: gene expression by L1000 assay

Increased expression (10):
GARRE1, COMP, TIMM22, VGLL4, PRKCQ, HMOX1, CNPY3, GNA15, SPRY1, MLLT11

Decreased expression (15):
DECR1, ANXA2, TUBB6, TIMP1, POLR2I, YME1L1, BASP1, DERA, KDM3A, TBCB, CAVIN3, TRAP1, ARL14, ABI1, BPHL

Gene set: CRCGN016_MCF10A.WT.HP_24H:F01
hc blue no. 2 100.97 um perturbation at 24 h in MCF10A.WT.HP (Carcinogenome)
